GSE229973 3 V 7 CISPLATIN HUMAN
Homo sapiens, Enrichr library RummaGEO DrugPerturbations 2025

Study: GSE229973
Set type: genes differentially expressed after treatment with a drug or compound
Resource: https://rummageo.com/

Up-regulated or higher (838):
AAR2, ACD, ADPRS, ADRM1, AEN, AIF1L, AIFM2, AIRIM, AKIRIN1, AKR1B1, AKT1, ALAS1, ALDH1A3, ALKBH5, ANKRD54, ANKRD9, ANLN, ANP32E, AOC2, APOBEC3B, ARHGAP11A, ARHGDIB, ARL14, ARL6IP1, ARRDC2,
ARRDC3, ASB6, ASB7, ASDURF, ASF1B, ASPM, ATAD2, ATAD3A, ATF5, ATMIN, ATOSB, ATP13A2, ATP8B3, ATPAF2, ATXN1L, ATXN7L2, AURKA, AURKB, B3GNT4, BAG5, BAHD1, BCL2L12, BCL7B, BCS1L, BEST3,
BIRC3, BIRC5, BLM, BRAT1, BRCA1, BRCA2, BRD2, BRD8, BRICD5, BRPF3, BTG1, BTG2, BTG3, BTN2A1, BUB1, C19orf25, C1orf216, C1QTNF5, C2CD2L, C2orf78, C4orf46, C5orf15, C6orf136, C8orf33, C9orf40,
CABYR, CARD6, CASC3, CASP8AP2, CBARP, CBFB, CBLL1, CBX1, CBX2, CBX3, CCAR2, CCDC117, CCDC127, CCDC137, CCDC142, CCDC169, CCHCR1, CCNA2, CCNB1, CCNB2, CCND3, CCNE2, CCNG1, CCNK, CCRL2,
CCSAP, CD163L1, CD320, CD83, CDC20, CDC25A, CDC45, CDC6, CDCA2, CDCA3, CDCA5, CDCA8, CDK1, CDK2, CDK2AP1, CDK5R1, CDKN2C, CDR2, CDR2L, CDT1, CENPA, CENPK, CENPL, CENPN, CENPO,
CENPQ, CENPU, CENPV, CEP55, CEP76, CERS2, CFHR1, CGAS, CHCHD7, CHMP1B, CIP2A, CIPC, CKAP2, CKAP2L, CLBA1, CLDN3, CLDN4, CLEC2L, CLK3, CLPTM1L, CLSPN, CLU, CMC2, COASY, COL16A1,
COL9A3, COLEC12, COMMD4, COQ6, COTL1, CPAP, CPT2, CRABP2, CRELD2, CRTC2, CRY2, CRYGC, CSRNP2, CSRP1, CUZD1, CXCL8, CXorf49B, CXXC1, CYLD, CYP1B1, CYP26B1, DAPP1, DAXX, DBF4, DBN1,
DBNDD1, DCK, DCP1B, DDIAS, DDX18, DDX23, DDX39A, DDX51, DDX55, DEPDC1, DEXI, DHX30, DHX33, DHX38, DIAPH1, DLL4, DNAJA4, DNAJB4, DNAJB5, DNAJC2, DNALI1, DND1, DOHH, DOK3, DPF2,
DPH2, DSCC1, DSN1, DTL, DTYMK, DUS1L, DUS3L, DUSP8, E2F1, E2F2, E2F7, EAF1, EGFL7, EIF1B, EIF2B1, EIF3B, EIF3D, EIF5A2, ELAC2, ELOA, ELP5, EMD, EME1, ENO2, ENO3,
ENTR1, ERAL1, ERCC6L, ERFE, ESAM, ESCO2, ESPL1, ETV3, ETV4, ETV5, EVI2B, EXO1, EXOC8, EXOSC8, FAAP24, FAM111A, FAM111B, FAM53C, FANCG, FANCI, FASTKD3, FASTKD4, FASTKD5, FBXL6, FBXO5,
FEM1C, FEN1, FLII, FNDC11, FOS, FOXA1, FOXJ2, FOXM1, FOXRED1, FSCN1, FST, FSTL3, FUCA1, FXR2, GAN, GARIN4, GBA2, GCLM, GDI1, GET4, GGH, GID8, GIMD1, GINS1, GINS3,
GINS4, GJA3, GJB2, GJD3, GMNN, GNAS, GNL2, GNPDA1, GOLM1, GPAT4, GPATCH11, GPATCH2L, GPR137, GPR3, GPR55, GPRIN1, GRM1, GSK3A, GTF2H4, GTF3C4, GTF3C5, GTPBP1, GTSE1, H2AC11, H2AX,
H2AZ1, H2BC14, H2BC9, H3C7, H4C15, HACD3, HASPIN, HAUS3, HCCS, HES7, HGS, HIC2, HINFP, HJURP, HMGB1, HMGB2, HMGXB3, HMMR, HNRNPA0, HOXA1, HOXA7, HOXD10, HROB, HSD11B2, HSP90AA1,
HSPA2, HSPB8, HSPH1, HTATSF1, HYLS1, ICAM1, IER5, IGF2BP3, IL11, IL12A, IL20, IL23A, INCENP, INTS5, IRAK1, IRX4, ISG20, ITGAE, ITPKA, JMJD6, JOSD1, KAT2A, KBTBD8, KCNN4, KCTD13,
KCTD2, KCTD5, KCTD9, KEAP1, KIF11, KIF20A, KIF22, KIF23, KIF2C, KIFC1, KLC3, KLF4, KLHDC2, KLHL11, KLHL21, KPNA2, KTI12, LACC1, LGR5, LIF, LINS1, LIX1L, LOC112694756, LRR1, LRRC8A,
LRRC8B, LRWD1, LSR, LTA, LYAR, LYSMD3, MACIR, MAD2L1, MAFF, MAFG, MAFK, MAN2A2, MAP1LC3B, MAP1S, MAP6D1, MAP7D1, MASTL, MAT2B, MBD1, MBD4, MBIP, MCAM, MCFD2, MCM10, MCM3,
MCM4, MCM5, MCM7, MCM8, MDC1, MED26, MED29, MEPCE, MESD, METTL13, METTL3, MFAP1, MFSD2B, MGAT4B, MICOS10, MIS12, MIS18A, MKI67, MLF2, MMD, MNX1, MOAP1, MOXD1, MPC1L, MRGBP,
MRM2, MRPL10, MRPL38, MRPL44, MRPL50, MSH6, MSX1, MSX2, MTCH1, MTFR2, MTG2, MTMR9, MTNAP1, MYBL2, MYL11, MYLIP, MYOZ1, N4BP3, NAT8, NCAPG, NCAPG2, NCAPH, NCAPH2, NEIL2, NEK2,
NELFCD, NEMP1, NEURL3, NFE2L3, NFKB2, NFKBIE, NFKBIZ, NFYB, NIPAL1, NME1-NME2, NMUR2, NOAZFP, NOC2L, NOCT, NOL8, NOLC1, NOM1, NPDC1, NPLOC4, NPW, NR2C2AP, NR2F1, NR4A1, NR4A2, NSMF,
NSUN5, NT5DC2, NUDT15, NUP50, NUP62, NUSAP1, NXF1, OAS3, OAZ2, OGFR, OR4F15, ORC6, OSBPL2, OSGIN1, OSR2, OVOL1, PADI1, PALB2, PARP1, PARP2, PARP6, PAXIP1, PBK, PCBP1, PCLAF,
PCNA, PDCD2L, PDCD7, PDE4DIP, PDLIM7, PDRG1, PDXP, PELO, PEX12, PEX5, PGRMC1, PHF1, PHF13, PHF19, PHKG2, PIF1, PIGT, PIGW, PITHD1, PKMYT1, PKN3, PLAGL2, PLAUR, PLEKHO2, PLK4,
PLPP5, PMAIP1, PNMA1, PNN, POLE3, POLGARF, POLR3D, POMGNT2, POMZP3, PPCDC, PPP1R18, PPP4R3A, PPY, PRC1, PRMT5, PROSER1, PRPF4, PRR18, PRR7, PRSS33, PSMB6, PSMC3IP, PSMC4, PSMD2, PSMD3,
PTGS1, PTRH2, PWWP3B, QTRT2, RAB22A, RAB33B, RAD21, RAD51AP1, RAD54L, RASSF1, RBM15, RBM15B, RBM22, RBM48, RBMXL1, RBSN, RCC1L, RECQL, RECQL4, RELA, RELB, RELL2, RELT, REPIN1, RFC3,
RFC4, RFC5, RFWD3, RGS19, RHBDD2, RHBDD3, RHNO1, RHOB, RLN3, RMC1, RMDN3, RMI1, RMI2, RMND5A, RNASE7, RNASEH1, RNF103, RNF114, RNF166, RNF34, RNF40, RNF6, RNPEP, RNPS1, RPUSD2,
RRM2, RTL9, RUSC1, S1PR2, SACK1D, SACK1G, SALL2, SART3, SBDS, SBK3, SBNO1, SCAMP2, SDCBP, SDE2, SDF4, SEC13, SENP3, SERPINB7, SERPINB8, SERPINE2, SF3A3, SF3B4, SGK1, SGO1, SHCBP1,
SHLD3, SIRT7, SIX4, SKA1, SKA3, SLBP, SLC10A3, SLC17A8, SLC20A1, SLC25A15, SLC25A21, SLC25A25, SLC35A4, SLC41A1, SLC4A2, SLC66A1, SLC6A8, SLC7A8, SLCO4A1, SLFN11, SLU7, SMARCD1, SMCR8, SMG8, SNIP1,
SNRNP48, SNRPA1, SNX8, SOCS3, SOX15, SP4, SP6, SPAG5, SPATA2, SPDL1, SPHK1, SPOCD1, SPRY4, SPTY2D1, SQSTM1, SRF, SRRT, SRXN1, STARD3, STARD7, STEAP4, STIL, STING1, STX1A, SUGT1,
SUPT20H, SUPT5H, SURF4, SYNGR3, TACC3, TADA2B, TAF5, TAF7, TAF9, TAOK2, TAS1R3, TBCC, TCFL5, TCOF1, TCP1, TDRD15, TDRKH, TEDC1, TEDC2, TENT5A, TENT5B, TERF2IP, THAP10, THAP2, THUMPD2,
TICRR, TIMELESS, TIPIN, TK1, TLCD5, TLNRD1, TM4SF19, TMED4, TMEM116, TMEM158, TMEM170A, TMEM200B, TMEM222, TMPO, TMX4, TNFRSF10A, TNFRSF10D, TNFRSF4, TNFSF13, TNIP1, TNIP2, TOB1, TOMM34, TONSL, TOP2A,
TOX4, TPD52L2, TPRA1, TPRN, TPX2, TRAF1, TRAIP, TRIM28, TRIM39, TRIM59, TRIM8, TRIP13, TRMT2A, TRMT5, TRMU, TSC22D1, TSEN54, TSPYL2, TSPYL4, TSR1, TTF1, TTK, TTPAL, TUBA1A, TUBA1B,
TUBA4A, TUBB, TUBB2A, TUBB3, TUBB4B, TUBG1, TWNK, TXLNA, TYMS, UBE2S, UBE2T, UBFD1, UBR7, UCN, UFD1, ULBP2, ULK3, UNC119, UNC119B, UNG, UNKL, UPF3B, URGCP, USP18, USP25,
USP32, USP5, UTP25, VAMP1, VCP, VHLL, VIM, VPS18, VSTM1, WBP11, WBP2, WDR38, WDR53, WDR55, WDR62, WNT3, WRAP53, WRAP73, XAB2, XRCC3, YOD1, YRDC, YTHDF1, YWHAH, YY1AP1,
ZBED8L, ZBTB39, ZBTB43, ZBTB6, ZBTB9, ZC3H12A, ZCCHC10, ZCCHC3, ZDHHC18, ZFPM1, ZFYVE19, ZKSCAN5, ZNF165, ZNF217, ZNF23, ZNF260, ZNF267, ZNF273, ZNF286A, ZNF296, ZNF317, ZNF367, ZNF384, ZNF394, ZNF510,
ZNF530, ZNF551, ZNF574, ZNF670, ZNF679, ZNF684, ZNF689, ZNF703, ZNF707, ZNF749, ZNF778, ZNF92, ZSCAN12

Down-regulated or lower (1298):
AK1 KIDINS220 MECOM KRT15 HOXC4 PFKP KIZ ACADSB LRG1 PCDHB16 ATP11B RALGPS2 BICRAL SHTN1 STK24 ZNF407 CLCN5 UNC13B C1R CRTAP PITRM1 CDCA7 PCNX2 CREG1 MXI1
SOS2 VPS13D YBX3 CORO2A CTDSP1 MOB3A PICALM MCTP2 STK39 SNX7 PSKH1 TSPAN1 THBS3 SEPTIN9 SYT7 TTC17 NT5C2 PCDHB10 APLP2 DYNC1I1 DNAJC1 ACSL1 JAK1 VDAC2 PDK3
ITGB8 IRAK1BP1 RRP15 CYBRD1 PDLIM1 PTK2 TBC1D16 GNL3L MFSD6 PLXDC2 IL1RAP MSH3 SNX29 PIK3CB GANAB RBL2 ZFAND3 IFI16 ZMYM2 USP32 TBC1D2 SLC20A2 FLOT2 LRRC1 GALNT10
HMGCS1 CRYL1 TBL1XR1 SNN CASP1 NR2C1 SLC4A7 MPP7 DELE1 TBCEL RIN2 IVNS1ABP SEMA3B DDX10 SULF2 SYT2 RBM43 MID1IP1 TTC3 RAB10 NME3 FGFR2 ENOSF1 WDR11 CHORDC1
VPS13C TTC21B UTRN PDE4D BTN3A3 MAP2K2 WAC BABAM2 LTBP3 ALPK1 SH3PXD2A ROGDI FOXR2 JAK2 SGMS1 CAMK2D TRIM5 MPZL1 ACACA OSBPL1A AIG1 RPTOR NEK1 TBC1D5 CUL3
P2RY2 MYCBP2 WNT4 GASK1B PCSK5 MIMS2 GSK3B CARS2 INVS DNAJC13 ZNF618 ARHGEF9 EDARADD MMAB CYP4F3 CLASP1 VAV3 FAR1 WLS COQ7 LPCAT3 FAM171B CHURC1 CARS1 KTN1
AGPS TAC4 PRXL2A DYM NUDCD3 SLITRK6 TMEM223 SUDS3 MRTFA AHCYL2 RPAP2 ZNF117 PUDP PMEPA1 SCAMP1 PDPN ARGLU1 IQGAP1 OPHN1 NDFIP2 SND1 LIMK2 SLC7A5 DENND2C WDR13
ZKSCAN2 DENND6A WNT10A OTUD5 ADSS2 TNFSF10 HS2ST1 PMPCB ERO1B LDLRAD3 MAN2B1 FANK1 RALGAPA2 FNDC3B TBL1X PTBP3 EPAS1 REPS2 VPS26B RDX ARPIN-AP3S2 HES2 NUCB1 COL17A1 OS9
TTC39B PERP IMPA2 SREBF2 SLCO3A1 AGAP1 MLLT10 HRK RARG SERPINB13 TBC1D8 SYT1 ANK2 FKBP10 TLN2 PLCB1 RSF1 ABCA13 PNKD RIPK4 CERS6 UTP20 SEMA3E SORL1 STXBP6
PRICKLE1 HEATR5B PCDHGA9 SYTL5 ZNF81 DENND4C HACE1 PTPN4 CEP83 COG7 DOCK7 PCBP2 MYO1B ATP9A ACSL3 PARP4 ITGA2 CILK1 MVK GALNT2 ITGA3 APBB2 BCKDHB CARMIL1 CCDC146
ZMYM4 MICAL2 RNASET2 KCNQ5 ACTA2 PARD3 BIRC6 COMTD1 REEP3 ADGRV1 WDR72 TOP1MT NELL2 DIAPH2 RGS6 DEAF1 R3HDM1 AGTPBP1 INPP5A PKP3 BRWD1 ARFGEF1 SFTPA2 ZNF114 RASAL2
UBR3 BTBD9 CROT SCN8A COL4A5 ARHGAP32 PYROXD1 KIF13A TK2 NAB1 SRGAP2 ACP3 TRIP12 SLC6A11 P3H2 RAB3GAP1 NEDD4 SEMA3C ERMAP COMMD10 TNFRSF1A AJUBA NFIA ENAH AMIGO2
TMEM218 ZNF33A RAD51AP2 FBLN1 CRYBG1 OGT C1orf116 ADAM9 USP28 FOXN3 HLCS LAMP1 ANKRD27 AGO4 DKK3 PTPRG VPS13B SPIDR TRIM22 METAP1D MATN2 BNC1 SLC25A24 TACC2 TARBP1
TTR GPD1L MAP3K20 AMOTL1 ATP2B4 HAPLN3 NEK6 PDPK1 NCOA1 SLC38A7 MBNL2 TMEM154 SVIL MAP3K5 SEL1L ENOX2 CLIP4 SENP7 PROS1 FRRS1 RHPN2 KIAA0040 MCCC1 STEAP3 IKZF2
LRIG2 CDC42BPA DPH6 PGAP2 SMARCC1 MON2 NAPRT CHST11 PCYT1A TFAP2A PKN1 SCMH1 PSAT1 IGFL3 DOCK9 TCF25 KSR2 DENND2B TBC1D14 TBCD GNB1 MAGT1 UST PITPNM3 ATP2B1
C1S ERAP2 KRT80 SUOX CNTNAP3 COBLL1 SPATA17 PCMTD1 ARL4C TGFB2 SLC1A5 EEIG1 SCARB1 NTN4 QKI PDZD8 AARS1 RAB30 COPG2 CCNY LY6D CLEC16A EVL CLCA2 PMM2
BBX PPP2R5C MARS1 CLYBL BCAS3 NPHP3 NCOA3 EXOC6B ARF6 MSI2 RBFOX2 TRAF3IP2 ILF3 SHOC1 ST6GALNAC2 TRAPPC11 MEAK7 PEPD CLIC4 MMP14 FGD3 MIPOL1 UBE2G1 GXYLT2 XPR1
PRSS51 AFAP1L2 EMP2 ERC1 GRTP1 SLC22A15 KCTD12 IFT81 DLG1 CUL4A CPNE8 EVI5L LGALS3BP DDIT4 RRAS2 NEO1 IFT80 ETV6 PPP3CB PPP3CA NHEJ1 MAP7 DVL1 HADHA ARHGDIG
TMBIM4 TMEM117 SLC25A6 STK11IP GRHL2 C1QTNF6 ARHGAP10 ZRANB3 KLHL13 NEBL GPR107 GALNT15 POGLUT3 XXYLT1 DBNL CDKAL1 TRIM37 RSU1 SEPTIN6 RABGAP1 DYNC2I1 RORC MTHFD1L ARHGAP26 LYST
TENM3 NXN RNF152 PHKA1 STAU2 PPM1H PTK2B NUPR1 NAPEPLD PIP4K2A BMP7 RBM6 GPR137B MYO9A EPS15 ZNF750 LAMC1 LRRC8D VPS28 NF1 ANK3 MAP3K4 FBXW4 TRIB3 ALDH3B1
PLPP6 SKIC3 TMEM44 TENT2 NDRG3 SEL1L3 VWA1 WWP1 LAMA4 ERMP1 IARS1 TBC1D3L KIF16B IDH1 CIRBP PIGZ KLF7 SMIM14 CASK EVI5 PIBF1 SETBP1 ATP1A4 USO1 BBS2
SLC19A1 GPT2 GJA1 DYNC2H1 EMB IFFO2 EHD3 NIPAL2 DOCK5 GABRA3 CTSD ASS1 SLCO1B1 WDFY2 MIB2 SRPRA SLC35F6 PPP2R3A NABP1 CPED1 ACAD11 MYOF BMP1 ANO10 ARHGEF4
GLYAT NRP1 SETDB1 TP63 ATRN MICU1 USP48 CLCN3 TRAPPC9 NR6A1 SH3PXD2B UXS1 PDZD2 TMEM67 PGM1 RALGAPA1 SGPL1 ELOVL6 BAZ2B OSBPL3 KREMEN1 ARB2A TANC2 AGPAT3 RCC2
TNKS PPFIBP1 GAS6 USP9X PPP6R3 AKT2 UBQLNL CCDC6 PRSS23 CES2 BRD10 PAFAH1B1 GTPBP6 PTPN13 DNAJC6 PHLDA3 MOSPD2 CD47 CLMN CAPN1 SMARCD3 CERS4 PI15 HEMK1 RNF13
PCYOX1 SLC9D1 PLXNA2 ST3GAL1 RAPGEFL1 POLA1 TMEM131 BRWD3 FMNL2 XDH STX17 EHMT1 RFX2 KLK10 ACSS2 MBOAT2 MARCKS GGACT TRIM44 SLC25A43 CCDC91 TOP6BL TDRD3 JAG1 MBTPS2
FSIP2 SLC41A3 MCC SCD5 SEPTIN2 ALAD SCRN3 IGF2BP2 NIBAN1 ATP6AP2 DHCR24 ACAD10 FOXP1 TMEM41B NBAS ATP9B BMPR1A RPS6KA5 SYT17 JARID2 IL17RD TET2 PHKA2 FAF1 USP34
LYN GPC1 RAB7A IL4R N4BP2L2 TIAM1 ALDH3A2 YWHAZ HIBCH IFITM1 KITLG RABGAP1L NCKAP1 SCRN2 METTL8 UBE2H ATF6 P2RX6 R3HDM2 SLC6A9 LRPAP1 MACROD1 ACVR1 RNF128 NOMO1
SSBP3 FKBP9 SAMTOR DOK7 MINDY3 TSPAN9 EFNA5 MAGI3 AHCYL1 POLR3B BICDL2 APP GAREM1 ARHGAP29 BTBD2 C5 STT3B ATG7 MORN1 INPP5F ERGIC1 CHD9 OR51B4 FRYL WDFY1
PRKCD WASHC5 PATJ DST SLTM TM7SF2 PATZ1 LMBRD1 ASB13 SQLE FIG4 EHD2 CTIF LONP2 SLC39A11 AP2B1 CSNK1G2 OAF ZFP90 TIA1 DOCK1 WWP2 OGDH PDSS2 ARHGAP21
PDE7A GLB1 SP140L LITAF RHOQ ADGRA3 NLRP6 SFMBT2 SCNN1A MTUS1 GOLM2 NMT2 SLC7A11 GIGYF2 FAM227B ATXN1 TMEM168 PTPRK ABCA3 KIAA0930 TSKU ARHGAP35 BARX2 MYO5A TEAD1
DTD1 GNG4 TNNI2 PGAP3 MAN2A1 IL13RA1 RBCK1 NHERF1 PLAT GLDN AP3B1 EXT1 PRMT6 UGGT2 NR3C1 SARM1 FCHSD2 CTSC TBC1D22A ENTPD7 ZNF674 TOX2 LRP11 METTL16 AOPEP
TOLLIP LCLAT1 IQCM PLEKHA5 PCDHGB4 CRYBG3 CTNND1 REV3L UBE2K KCTD15 SASH1 MEIS2 CD44 MBD5 GRAMD1C SLC7A1 GYPE TANGO6 RGS12 GSR ITPR2 SNX1 TIMM10B PKP4 MPG
HBE1 HACD2 NADSYN1 RMDN1 LRRC27 GNAI1 PIGU NAT10 KIRREL1 VPS41 LARP4B ATE1 LRATD2 SLC52A1 PKP2 WARS2 PBX1 KIAA0319L BACE1 VANGL1 PLEKHH1 ESYT2 OR51B6 PPIL2 TNNC1
PIK3IP1 TREM1 WDR91 RAB6A MSRB3 WBP1 PTPRE FLNB ALCAM DENND10 YARS1 TTC7B TIMP3 LEPROT SEMA4A ANKH TMEM138 ZHX3 RIN1 FRMD4B CMTM3 PTPN3 TRIM29 APPL2 PRKCZ
FMNL3 FER COL4A1 ITFG1 SCEL RAI1 VAV2 SLC38A2 TSPAN4 KRT5 DDX3X TXNDC16 ABCB7 EHBP1 RPS6KC1 NTNG2 LAMC2 TRAK1 GRAMD4 WDR70 ANXA9 SH3D19 AUH COL28A1 LMBR1
ADGRL3 ADAP1 ATP8B1 ADAM22 NFE2L2 KDM4B CPNE2 EEF2 TBC1D32 MED14 MGLL PTPN18 SCD CYTH3 FAM171A1 IFT140 MARK3 EMC2 NHLRC2 MARCKSL1 CUL4B SH3RF2 PHLDB2 SLC25A12 CD300A
GLUL CD46 EML6 RPS6KA3 TP73 TSNARE1 PRKCH PLP2 SYTL1 KCTD3 TMCC3 ADGRG1 NCK2 PDCD4 ITSN1 SP100 SLC44A1 TRERF1 TMEM135 ITGAV SIPA1L1 DSE TMC7 HPSE THRB
HIP1 ELP4 RBM3 ESRP1 LDLR PEX14 CUL2 ALG14 LRBA LOXL2 SYBU ADGRG6 KLHDC8B BTBD3 DMAP1 SMAP1 TMC4 TMEM250 TMCO4 ATF7IP2 FMO1 DNMT3A TFEB ADD3 ZNF544
FKTN SMARCA1 ATRX MYBPHL MANBA NUDT3 USP54 TRPV6 VWA8 CAB39 MTG1 NOTCH2NLC FAAH2 LSM14A CYFIP1 PLEKHA2 ABI1 PRKAG3 GFM1 FBXL17 FGGY TRIOBP INTS6L GALNT11 PALLD
VPS13A SEPTIN11 LAMP2 CYP51A1 EXT2 ZFYVE9 SNAI2 PYGL NIBAN2 SEPTIN10 BIVM DGKA RBMS3 EML4 SLC35F5 RAB38 GBE1 EXTL2 OSBPL10 NCOR1 CTDSP2 RNGTT JPH2 MAPKAP1 DMD
BET1L UBE3B RBMS1 IFT27 EXOC2 TANC1 EMX1 SERGEF CARD16 PAN3 QTMAN BTBD8 EIF2S3 RAPGEF5 EPB41L4B PRKX LMO7 PRPS2 PKP1 TMEM87B ATG10 PRKCSH OSMR ARSD ITGB1
ZNF33B HDLBP ZMYND11 RNF144B KMT5B CHRM3 AFAP1 MAP2K6 CSTPP1 ATP11C ETS2 RHBDD1 FAM168A CTCF PABPC1 SLC33A1 VPS8 PLEKHM3 SLC22A23 TRDMT1 SP8 ACP2 KATNIP TMPRSS4 RXRA
PMP22 TMEM237 NUBPL CHURC1-FNTB MAN1A2 TECPR1 GSN LYRM9 NHS EGFR AKT3 SPTLC2 BCAM CDK8 SIL1 KLF10 EPS8L2 HSD17B4 AKAP9 DBT TRIM6-TRIM34 SLCO1B3 MARK1 CAPN14 UMAD1
PHKB TMEM127 C1RL SHB ZNF362 DIS3L2 ADCK1 THSD4 MMRN2 EPB41 TOMM20 LHFPL2 TACSTD2 ALPP CARM1 RIMS3 RNF130 DSG3 TCF7L2 ZNF280D DNM2 FERMT1 AHI1 GOLIM4 RAP1GDS1
TPP2 CERK SYT16 ORAI3 INTS9 MMP28 CDKN2B PPIP5K1 LPAR1 EEFSEC SLC27A3 CLIP1 SH3BP4 ENTPD5 LRIG3 FNBP1L RAB26 CD99L2 PDS5A COL4A6 HACD1 GNB1L HTR7 PTPRU F2R
PHYKPL PLCD4 PIGB NOMO3 ARID5B SPPL3 PARVA RAB27B UBE2E2 LGR4 SBF2 SPG11 TAOK3 PPM1L ANKIB1 EFR3A CTBP2 CD109 SESN2 MARCHF1 EPHB2 BBS9 PPP2R5E TCF12 CHD6
UBASH3B MARCHF8 CPPED1 TGFBR2 RIC1 STRADA EXOC7 LRP5 ALMS1 FGD4 PHF21A CAMK1D OLFM4 KLF6 HCAR2 NDRG1 IFT70A MVP WNT2B TAB3 ANTXR1 TMEM86A SCAPER DQX1 FLRT2
CAV1 CDH15 TMEM163 TM9SF2 FYCO1 DSG2 GRK3 PAWR SPATS2L DSC3 PPFIBP2 FGF1 PCDH10 DCPS ERV3-1 SLC37A2 CUEDC1 FANCC ABLIM1 FTO LRRC7 ITGA6 RSRC1 TYW1B ACBD6
PWWP2B TTC7A SERPINB3 STIM1 PTPRA SLC9A7 METAP2 RPGR C1orf21 EXOC4 EDIL3 ECHDC2 HOMER2 SEMA3A OSBPL8 H2AC6 NMRK1 WDR19 DHPS FAM53B PLD3 CFI PEAK1 KDM4C TYW1
MXD4 ACVR1C RAB31 ERI3 SRGAP1 RALGPS1 STC2 PLOD2 PSD3 EIF4E3 CFAP73 IGSF3 PKN2 NAV2 DNAJC3 TPK1 ASCC3 FUT8 FAM149B1 TEF THADA ANO6 PRPF18 HFE ADAM10
USP40 METTL15 SACK1B SMAD1 ARMH3 AK4 GNAQ GTF2IRD1 GALNT14 FBXO32 LONP1 SORBS2 NCOA2 FANCF CPA4 PBRM1 MBTD1 SLC2A9 RCOR3 CHST15 CTDSPL USP25 FPGT C14orf93 COL4A2
NUMB TUBGCP2 SDC1 PTP4A3 YAP1 SLFN5 SCPEP1 TMTC2 MAP2K5 ANXA8L1 RAB7B ALDH3B2 VAC14 ENDOD1 DIP2B RAPGEF1 SIAE PRG2 ARHGAP12 SLC44A5 PDGFC TMEM43 DPYD
